Set: Expression In Yeast Strains With TTC Expanded Tracts Orientation Vs GAA Orientation GSE11425
Species: Homo sapiens
Database: Enrichr library HDSigDB Human 2021
Study: GSE11425
Set type: gene signatures collected for Huntington's disease research
Resource: https://www.hdinhd.org/

Genes (9):
SACM1L, OPLAH, SRR, ACOT8, DHODH, UBA7, PLAA, SLC16A6, UBA1
